# LJP008 HA1E 24H-rocilinostat-1.11

Organism: Homo sapiens
Source: Enrichr library LINCS L1000 Chem Pert
Set type: genes differentially expressed after treatment with a drug or compound
Resource: https://clue.io/

Up-regulated or higher (38):
- TRIL (TLR4 interactor with leucine rich repeats)
- ANXA1 (annexin A1)
- PEG10 (paternally expressed 10)
- SOX11 (SRY-box transcription factor 11)
- PIP (prolactin induced protein)
- BEX3 (brain expressed X-linked 3)
- MEIS2 (Meis homeobox 2)
- MAGEA6 (MAGE family member A6)
- TNC (tenascin C)
- SCGB2A2 (secretoglobin family 2A member 2)
- TCF4 (transcription factor 4)
- FEZ2 (fasciculation and elongation protein zeta 2)
- ADAMTS5 (ADAM metallopeptidase with thrombospondin type 1 motif 5)
- TMSB15A (thymosin beta 15A)
- NCAM1 (neural cell adhesion molecule 1)
- C1orf115 (chromosome 1 open reading frame 115)
- SLC1A1 (solute carrier family 1 member 1)
- KRT18 (keratin 18)
- SPTSSA (serine palmitoyltransferase small subunit A)
- TPD52 (tumor protein D52)
- MMD (monocyte to macrophage differentiation associated)
- GATA3 (GATA binding protein 3)
- CELF2 (CUGBP Elav-like family member 2)
- PLAT (plasminogen activator, tissue type)
- SCGB1D2 (secretoglobin family 1D member 2)
- APBB2 (amyloid beta precursor protein binding family B member 2)
- MAGEA3 (MAGE family member A3)
- ALDH1A3 (aldehyde dehydrogenase 1 family member A3)
- ITM2A (integral membrane protein 2A)
- NR2F2 (nuclear receptor subfamily 2 group F member 2)
- AZGP1 (alpha-2-glycoprotein 1, zinc-binding)
- SPON1 (spondin 1)
- ITPRID2 (ITPR interacting domain containing 2)
- NELL2 (neural EGFL like 2)
- RTN2 (reticulon 2)
- ST6GAL1 (ST6 beta-galactoside alpha-2,6-sialyltransferase 1)
- DHRS7 (dehydrogenase/reductase 7)
- GNA15 (G protein subunit alpha 15)

Down-regulated or lower (24):
ADIRF, CCL2, CCN2, CRYAB, DKK1, ENOPH1, FKBP11, HERC6, IFI44L, LPAR2, MSLN, NFKBIA, NNMT, PAN2, PCP4, PRSS21, PTX3, SLC15A2, SORBS3, STAT1, TRIM22, TSPAN8, VCAM1, ZNF185
